Set: alitretinoin_rattus norvegicus_gpl85_mammary gland_gds2385
Species: Rattus norvegicus (genes given as human orthologs)
Database: Harmonizome dataset GEO Signatures of Differentially Expressed Genes for Small Molecules
Study: GDS2385
Link: http://www.ncbi.nlm.nih.gov/geo/query/acc.cgi?acc=GDS2385
Set type: small molecule perturbation
Association: gene-small molecule associations by differential expression of gene following small molecule perturbation
Measurement: gene expression by microarray

Increased expression (64):
- ACLY (ATP citrate lyase)
- ACTA2 (actin alpha 2, smooth muscle)
- ALB (albumin)
- ANXA1 (annexin A1)
- ANXA5 (annexin A5)
- APOE (apolipoprotein E)
- ATP5PO (ATP synthase peripheral stalk subunit OSCP)
- CDC42 (cell division cycle 42)
- CDO1 (cysteine dioxygenase type 1)
- CES1 (carboxylesterase 1)
- COX4I1 (cytochrome c oxidase subunit 4I1)
- COX7A2 (cytochrome c oxidase subunit 7A2)
- COX8A (cytochrome c oxidase subunit 8A)
- CXCL14 (C-X-C motif chemokine ligand 14)
- CYP2E1 (cytochrome P450 family 2 subfamily E member 1)
- DCN (decorin)
- DDX3X (DEAD-box helicase 3 X-linked)
- EFEMP1 (EGF-like fibulin extracellular matrix protein 1)
- FABP4 (fatty acid binding protein 4)
- GRN (granulin precursor)
- HNRNPA2B1 (heterogeneous nuclear ribonucleoprotein A2/B1)
- HSP90AA1 (heat shock protein 90 alpha family class A member 1)
- HSP90AB1 (heat shock protein 90 alpha family class B member 1)
- HSPA8 (heat shock protein family A (Hsp70) member 8)
- HSPB1 (heat shock protein family B (small) member 1)
- IDH2 (isocitrate dehydrogenase (NADP(+)) 2)
- IFITM3 (interferon induced transmembrane protein 3)
- LDHB (lactate dehydrogenase B)
- LPL (lipoprotein lipase)
- MGST1 (microsomal glutathione S-transferase 1)
- MPC1 (mitochondrial pyruvate carrier 1)
- MYL6B (myosin light chain 6B)
- NACA (nascent polypeptide associated complex subunit alpha)
- NDUFB4 (NADH:ubiquinone oxidoreductase subunit B4)
- NDUFB8 (NADH:ubiquinone oxidoreductase subunit B8)
- PPIA (peptidylprolyl isomerase A)
- PSAT1 (phosphoserine aminotransferase 1)
- PSMA6 (proteasome 20S subunit alpha 6)
- RBP4 (retinol binding protein 4)
- RPL19 (ribosomal protein L19)
- RPL21 (ribosomal protein L21)
- RPL22 (ribosomal protein L22)
- RPL23 (ribosomal protein L23)
- RPL24 (ribosomal protein L24)
- RPL39 (ribosomal protein L39)
- RPL5 (ribosomal protein L5)
- RPL8 (ribosomal protein L8)
- RPS13 (ribosomal protein S13)
- RPS27A (ribosomal protein S27a)
- RPS29 (ribosomal protein S29)
- RPS4X (ribosomal protein S4 X-linked)
- RPS8 (ribosomal protein S8)
- SELENOP (selenoprotein P)
- SNCG (synuclein gamma)
- SULT1A1 (sulfotransferase family 1A member 1)
- THRSP (thyroid hormone responsive)
- TNFRSF21 (TNF receptor superfamily member 21)
- TPT1 (tumor protein, translationally-controlled 1)
- TUBA1A (tubulin alpha 1a)
- UBC (ubiquitin C)
- UQCR11 (ubiquinol-cytochrome c reductase, complex III subunit XI)
- VIM (vimentin)
- YWHAZ (tyrosine 3-monooxygenase/tryptophan 5-monooxygenase activation protein zeta)
- ZFP36L1 (ZFP36 like 1 zinc finger CCCH-type)

Decreased expression (31):
- RPS11 (ribosomal protein S11)
- MFGE8 (milk fat globule EGF and factor V/VIII domain containing)
- FASN (fatty acid synthase)
- RPL18A (ribosomal protein L18a)
- FAU (FAU ubiquitin like and ribosomal protein S30 fusion)
- FN1 (fibronectin 1)
- TF (transferrin)
- RPS3 (ribosomal protein S3)
- MT1A (metallothionein 1A)
- SPTLC1 (serine palmitoyltransferase long chain base subunit 1)
- COL1A1 (collagen type I alpha 1 chain)
- HBB (hemoglobin subunit beta)
- CST3 (cystatin C)
- RPLP0 (ribosomal protein lateral stalk subunit P0)
- UBB (ubiquitin B)
- GLYCAM1 (glycosylation dependent cell adhesion molecule 1 (pseudogene))
- ACTB (actin beta)
- CA3 (carbonic anhydrase 3)
- RPL7A (ribosomal protein L7a)
- MT-CO1 (mitochondrially encoded cytochrome c oxidase I)
- RPL15 (ribosomal protein L15)
- RPS15 (ribosomal protein S15)
- CLU (clusterin)
- CSN3 (casein kappa)
- RPL6 (ribosomal protein L6)
- RPL27A (ribosomal protein L27a)
- MT-ATP6 (mitochondrially encoded ATP synthase 6)
- LALBA (lactalbumin alpha)
- CSN2 (casein beta)
- RPSA (ribosomal protein SA)
- KNG1 (kininogen 1)
